# GSE126127_2_v_4_prmt1_mouse

Organism: Mus musculus (genes given as human orthologs)
Source: Harmonizome dataset RummaGEO Gene Perturbation Signatures
Set type: gene perturbation
Association: gene-gene perturbation associations by differential expression of genes across RNA-seq samples from NCBI GEO
Measurement: gene expression by RNA-seq

prmt1 nescre cerebellum (ff ) brain strain c57bl/6 age postnatal day 0 sex female wild type vs prmt1 nescre cerebellum (ffcre) brain strain c57bl/6 age postnatal day 0 sex female knockout (RummaGEO, )

Increased expression (144):
SPRN ACKR1 GABRA1 CACNG5 ZNF365 SPHK1 ME1 PITPNM1 RAPGEF2 CPNE6 PXN PID1 SPATA45 RNF14 ANAPC5 CLCN1 POLN SPSB1 AKAP12 BEND4 SH3GLB2 CDHR1 MTMR7 SBK1 LAD1
PTGS1 PAK6 LPAR1 STMN1 CACNA1B SYTL2 NUP210L CACNA1H ATP1B1 TRRAP LHX8 PHLDA3 GAS6 SRGAP3 BGLAP IL12RB2 RAB11FIP4 KLHDC1 FLNC CHAC1 SLC44A4 C9orf153 KIAA0930 CARHSP1 RNF169
SYNGAP1 ELL3 AMZ2 ELOVL2 MFSD2B MAP1B GPD2 NRP2 CCDC88C GSN ID3 ATP5F1A PSAPL1 REEP1 HSP90AB1 STBD1 PRL RNF220 TMEM214 LAPTM5 TUB PTPA CHD3 OTOR SCAMP5
CARTPT PODXL2 CABLES2 SLFN14 ANK2 SLC26A1 TP53INP1 MAP3K9 C12orf75 SYCE2 UBQLN4 KCNS2 NELL1 YWHAQ YKT6 AP2B1 THRA NXPH4 RCAN3 FMO1 LZTS3 CA11 SLC49A4 TMOD2 SSNA1
NNAT CDK5 DYNLL2 DGKQ LY6H HCN2 ARL8A ATRN FBLN2 IGF1 UHMK1 ZMAT3 MARCHF2 NECTIN4 SPATA2 KLK13 DLL3 MAPRE2 RPL5 NRBP2 ADCY1 CACNG4 RNPC3 KREMEN1 RPS6KA1
FRMD6 CDKN1A MYRF NUP93 PDZD4 PRKCA UAP1L1 MYO1D RET LMTK3 RHBDL1 HEATR9 DEGS1 CSDC2 NT5DC3 GCNT2 FBXL16 RETREG1 PTP4A3

Decreased expression (164):
ACSS1, ADARB2, ADRA2C, AP1G2, ARID2, ASCC1, ASPM, AZGP1, BBS2, BCAS1, BORA, BRCA2, BRIP1, BTBD2, BUB1, C18orf54, C5orf34, CALD1, CBFA2T3, CCNB1, CDC23, CDCA2, CDCA8, CDH7, CDK1,
CDKN2C, CEMIP2, CENPC, CENPE, CENPF, CEP112, CEP55, CHD6, CKAP2L, CNNM1, CNTLN, CNTROB, COA8, CREBZF, CRYBG3, CSMD2, DACH2, DHRS3, DHX15, DNAJC28, EFS, ELF1, ETV1, EXOSC4, FAM89A,
FANCA, FANCD2, FANCI, FOXM1, GABPB2, GAS2L3, GEN1, GLCCI1, GPRC5D, H1-10, HCFC1, HMGN2, HSD17B8, HYDIN, IDH2, IFT140, IGSF10, IRGC, ITGB8, KCNJ3, KHDRBS1, KIAA0825, KIF11, KIF15, KIF20B,
KIF24, KNL1, KPNA2, LETM2, LOXL1, LRBA, LTBP3, MAMDC4, MAN2C1, MBP, MEX3A, MGAT5B, MKI67, MORN1, MPDZ, MTHFSD, MYCL, MYH8, MYOCD, NANOS2, NAV2, NCAPG, NCAPH, NDC80, NEDD4,
NEUROD1, NFIA, NT5DC2, NVL, OSBPL5, OTX2, PAFAH2, PAX3, PELI1, PHF20L1, PHF21B, PHKB, PIF1, PIGG, PKMYT1, PLEKHG2, PLOD2, POGK, POLR2A, PPM1H, PRC1, PRDM8, PRMT1, PROSER3, PROX2,
PURB, RACGAP1, RBM33, RBP3, RELN, RFC1, RPP30, SENP1, SENP6, SEPTIN3, SINHCAF, SLC12A2, SLC16A8, SLC25A21, SLC2A13, SMC1A, SMC4, SOX12, SPC24, SVEP1, TAF6, TCTN1, TESMIN, TICRR, TMEM260,
TOP2A, TPRN, TPX2, TRIM39, TRIM67, TSKS, TST, TUT7, USP1, VARS1, VASH1, WDR90, ZIC3, ZIC4

Study: GSE126127
Link: https://rummageo.com/term-search?q=GSE126127
